Organism: Homo sapiens
Source: KEA3, L1000FWD kinase drug targets library
Content: genes that change under drugs that target the kinase (L1000)

Genes (445):
GNAS, TGFBI, KATNA1, XIST, PRAME, EFNB2, RNF111, RBPJ, WDR6, CRK, MANSC1, CDKN3, MYBL1, KRT19, XAF1, FOXD1, CRKL, TMEM106B, CFB, KIF14, MED13, COIL, RAE1, SCGB2A2, KLHL21,
CHAC1, DST, GPM6B, HIC2, PSME4, SUCLG2, CITED1, PCOLCE2, EIF4ENIF1, GLG1, PLAGL1, LGALS3BP, INA, LUC7L3, METTL3, GCH1, HSDL2, ALDH5A1, SETD5, H2BC5, TIMM22, MYC, IDH2, COG2, MX1,
TSC22D2, EIF5, LTF, ZFP36L2, FCGR1BP, RARRES2, HMOX1, ADNP, PITPNC1, RIN2, VEZF1, NRIP1, DYRK2, TUSC3, SMAD7, TMEM158, AGTR1, DDX39A, MAGT1, RPL31, ALKBH1, SMC1A, VTCN1, OLFM4, PURA,
FZD6, PPP1R2, APOH, LRP8, NID1, CYBA, KBTBD2, PRG2, DNAJB1, DHCR24, FBN1, HBB, NPIPA1, ZCCHC8, PPM1D, LRRC17, BST2, UCHL1, POLG2, STEAP1, DDOST, CYP4F3, CLEC2B, MAGEB2, FOXO1,
METRN, PLBD1, ZFC3H1, CXCL8, CDH1, CENPE, CCNF, GHITM, C1QBP, SCG5, PANK3, ME2, CD44, CLDN8, HSPA6, MACROH2A1, PNMA1, DACH1, THUMPD1, PATZ1, OBI1, SCG2, SERTAD2, DPP8, FASN,
SRPX, TAF5, BAG3, TSPAN3, SLC38A1, S100A9, DDX60, CDC42EP3, EFHD2, EIF5A, CSRNP2, COL4A5, NUP62, PON2, HERC6, HGF, YTHDF1, RBP1, RNPS1, CDC25A, BTG1, RAP2B, SNRK, NTS, HSPA1A,
SDHC, FOCAD, TMEM45A, SELENOP, RBM15, TFAP2C, H1-2, CDCA4, SNX11, IDS, NUP50, LANCL1, GPATCH8, TRIB2, RUNX3, CDC25B, SAMD4A, CCL4, ALDH18A1, SS18L1, ZMIZ1, DLGAP5, COL18A1, LRBA, CELF1,
SCGB1D2, DCTD, PLK1, P4HTM, SELENBP1, ASXL2, BRD1, C1QA, LIN37, ATRX, SORL1, ENPP4, CHERP, PTGS1, SLC6A14, MTERF3, TOB2, RRP1B, SOX4, LAMB1, CHIC2, AGR2, CTNNA1, SSR1, DDR1,
NDUFS1, ZHX2, TGIF1, SLC5A6, MAP2K6, IER2, CLIC1, TFAP2B, MOXD1, BCOR, LBR, ACADM, LPCAT1, PLPP3, CHMP5, STC2, S100A8, IFIT1, HOMER1, S100A7, FOXO3, LAMP3, GGH, NDUFA10, GAMT,
RNF43, WSB1, CYBRD1, HCK, PPP2R5E, ERAP1, CETN2, ANO1, GSTO1, ZBTB35, RUBCNL, LXN, PLAUR, NDN, MARCKS, BTG3, KIF18A, TOB1, DUSP5, NKG7, MAT2A, PCCB, TYRP1, NCAM1, GPR183,
IFI35, CBR3, TXLNA, MAFF, TBL1XR1, SMG8, PARP2, ETV5, FHL1, DHRS2, ACYP2, GUCY1B1, NOTCH2NLA, BABAM2, SEMA3C, MCL1, ZMYM2, AURKA, PCLAF, SERPINB5, P4HB, FOSL1, ASF1A, CHORDC1, RNF19B,
ARHGEF18, KPNA2, PPM1B, STIL, EZR, PBX3, CCNA2, CLGN, ATG14, ISG15, TIMM9, C1QB, PCF11, PEX11B, KLF10, NET1, KIF2C, CFH, HSPH1, MAGEA3, NR2F6, EFEMP1, KLF4, IGFBP2, HS2ST1,
KRT14, PPIB, TNNC1, TYROBP, CNOT2, LAMC1, CEBPB, DBF4, SERPINE1, NCOA3, SPARC, SLC1A1, GNLY, EREG, CITED2, FXYD3, WEE1, TBL1X, CLIC5, HOXA11, DHCR7, MDFIC, SUV39H1, LAPTM4B, JADE1,
CTBP2, WIPF2, ARMCX6, PRDX3, AGPAT1, RGS2, CEP76, DUSP7, PLS3, IFI44L, KRT7, VWA8, CENPA, CYP4B1, GLO1, TTK, HOXC6, ORM1, SPATA2, CYP1B1, CYTIP, SCAND1, KHDC4, MAPK1IP1L, CNOT4,
PER2, ZBTB7A, KAT6A, IL13RA2, ADD3, HOXA10, DCLRE1C, AHR, ACBD3, BRPF1, LCN2, RRAS2, DUSP6, FOXJ3, SLC24A3, H2BC12, PHLDA1, ARHGEF7, IER5, STS, NR3C1, CEBPZ, GTF2E1, TAF4, HSPA8,
FGG, NRBF2, BAG5, RGS5, CCNG2, GZMA, ADO, EHD1, MCUR1, QPRT, HNRNPD, AGA, IGFBP4, IFI44, ISG20L2, RNMT, CX3CR1, FEM1B, CDK7, GPM6A, ATP7A, MUC16, MIEF1, JMJD6, ADGRE5,
SAR1A, ADRB2, NDC80, PAN2, ABHD2, SLC30A1, GATA2, RPP38, KAT6B, ALDH3A2, TXN, KMT5B, SLC38A2, MAGEA6, BLCAP, SLC5A3, KDM2A, SDC2, MLXIP, TNFAIP1, CGRRF1, DCP1A, RCAN2, NGDN, ARFGEF1,
TMED9, APLP1, NOP56, CEACAM1, FRAT2, DNAJC10, ST14, PFKP, DLG5, BASP1, IFI6, MAFB, MAN1A1, DUSP4, HSPA2, N4BP2L2, HMGCS1, GTSE1, CTBS, TBP

Set: AURKA.AURKB.CDK1.CDK2 CPC013 PC3 6H:BRD-K11636097-001-01-5:10
